# Itraconazole-10 uM in DMSO-Rat-Primary rat hepatocytes-0.67d

Organism: Rattus norvegicus
Source: Enrichr library DrugMatrix
Set type: genes differentially expressed in rat or human cells and tissues after a compound
Resource: https://ntp.niehs.nih.gov/drugmatrix/

Up-regulated or higher (313):
A2m, Abcf2, Abhd2, Acads, Acot9, Acsl4, Acy1, Adam15, Adora3, Adtrp, Ahcy, Ak3, Akr1a1, Akr1c14, Aldh16a1, Aldh3a2, Alg5, Anp32a, Anpep, Anxa5, Apoa2, Apoc1, Arf4, Arfgef1, Arl6ip5,
Armc10, Asns, Atad1, Atosb, Atp5f1d, Atp5mc3, Atp6ap2, Bag3, Banf1, Baz1b, Bin1, Bsg, Bysl, C13h1orf115, C17h6orf62-ps1, C3, Cacybp, Canx, Cavin3, Ccdc47, Ccdc51, Ccl2, Ccn2, Ccng1, Cd2ap,
Cd63, Cdh1, Chmp5, Chst10, Clta, Cltc, Cmtr1, Cnot7, Cnppd1, Cog3, Copa, Copb2, Copg1, Cops4, Coq4, Cpq, Cstb, Cth, Ctsf, Ctsl, Cul3, Cxcl16, Cycs, Cyp1a2, Cyp2c22,
Cyp3a23-3a1, Dcakd, Ddi2, Ddx1, Dnajc3, Dnase2b, Dnpep, Dohh, Dram2, Dstn, Dusp2, Dusp22, Eef1b2, Eif4a1, Eif4e2, Emc10, Ephx1, Etf1, Fads1, Fahd2a, Fat1, Fbxw11, Fetub, Fth1, Gars1,
Gdi2, Gfer, Glod5, Glul, Gnai3, Golga7, Gpat4, Gpx2, Grhpr, Grn, Gspt1, Gstp1, Gypc, Hadh, Hcfc1r1, Hmga2, Hmgn1, Hnrnpa1, Hnrnpf, Hp, Hprt1, Hsd3b7, Hspa8, Hspb8, Iars1,
Ibsp, Ifrd1, Ing4, Inhbe, Itgb1, Itih4, Jup, Kcna2, Kdelr1, Kdelr2, Klf4, Kpna3, Lamp2, Larp7, Lcn2, Ldha, Ldhal1, Lgals3, LOC120102456, Lsr, Lurap1l, Lypla2, Mal2, Manba, Mapk6,
Med1, Mfge8, Mgat3, Mgat4b, Minpp1, Mpp1, Mrpl16, Mrpl41, Mrpl9, Mrps23, Mrps5, Msmo1, Msrb1, Mterf4, Myadm, Myh9, Nek9, Ninj1, Nipsnap3a, Nlgn2, Npm1, Nptxr, Nr1h3, Nupr1, Osgin1,
P4hb, Pabir1, Pacc1, Pcbp1, Pccb, Pdia4, Pdlim5, Pecr, Pelo, Perp, Pfdn1, Pgap6, Pgrmc1, Pi4ka, Pigr, Pkp2, Plat, Plbd2, Plekhb2, Plg, Pmvk, Pnpla2, Pon1, Popdc2, Ppm1b,
Ppp1cb, Ppp2ca, Prdx1, Prkci, Prph, Psma1, Psma4, Psmb10, Psmb7, Psmd13, Psme3, Psme4, Ptgr1, Ptprj, Rab21, Ran, Rarres2, Rbbp7, Rbm10, Rexo2, Rfwd3, Rhoa, Rhoc, Rnf10, Rnf130,
Rnf19a, Rnh1, Rpl23, Rps15, Rpsa, Rrp7a, Rsad2, Sars1, Sc5d, Scamp2, Sdcbp, Sdhb, Sec22b, Selenbp1, Selenof, Selenop, Septin2, Serp1, Serpina3c, Serpina3m, Serpina3n, Sert1, Sertad1, Sf3b2, Sft2d2,
Skap2, Skic8, Slc2a2, Slc38a3, Slc3a2, Slc4a4, Smad5, Smim14, Sms, Snw1, Sorbs2, Sox4, Srsf11, Srsf5, Ssr2, Stap2, Stat3, Stx4, Sypl1, Tacr1, Tagln, Tagln2, Taldo1, Tars1, Tbca,
Tceal8, Tes, Tfrc, Timm13, Tm4sf4, Tm9sf2, Tmed2, Tmem128, Tmem205, Tmem222, Tmem43, Tmod3, Tpm4, Tpp1, Trim28, Tsen34, Tsku, Tubb4b, Tubb5, Txn1, U2surp-ps1, Ube2g2, Ube2j2, Ubl3, Ubqln1,
Ugdh, UGT1A6, Usp5, Vdac2, Vdac3, Vkorc1, Vmp1, Vps51, Wbp2, Wdr83os, Yrdc, Ywhah, Zfp688

Down-regulated or lower (287):
Jtb, Bzw1, Fez2, Stmp1, Pgam1, Comtd1, RGD1561181, Phlda3, Sub1, Timm8a1, Cdh17, Dpm2, Rps5, Urod, Snrpel1, Pdcd6ip, Rps17, Fam120a, Stt3b, Bri3, Pigu, Atp5pb, Eif3h, Rheb, Enpep,
Dnajc15, Cd302, Nubp1, Cyp2c6, Rps8, Xpo7, Acad8, Plaat3, Pgap2, Nr0b2, Gstt3, Grk2, Dmac1, Cfl1, Tor3a, Ca3, Spp2, Pdrg1, Gripap1, Psma5, Serpina10, Nptn, Ndufaf8, Egln1, Rps20,
Kansl2, Atp5mc2, RGD1565157, Cebpd, Gadd45gip1, Alad, Cox5a, Dot1l, Rps3a, Ftcd, Bex3, Rbm8a, Mgmt, Fam111a, Depp1, Atp5mf, Slc31a2, Atad3a, Serping1, Ndufa3, Ephx2, Acta2, Mdh2, Mrpl17, Rpl35a,
Nifk, Bms1, Gstm1, Cdc50a, Eef1g, Mfn2, RGD1564906, Adora1, Tceal9, Uqcrc2, Fcgrt, Itpa, Cr1l, Nsa2, Esd, Churc1, Purb, Pfdn2, Vps29, Ppa1, Pfdn5, Azgp1, Ajuba, Eif5, Bola1,
Alb, Cyp51, Lrp2, Nedd8, Gbe1, Ypel3, Npc2, Pnp, Sod1, Ufsp2, Mrps28, Ccdc43, Cyp2e1, Ndufb8, Sar1b, Cdc42, Mrps30, Maml3, Pts, Ppp1cc, Rps11, Gnb1, Fabp1, Mtmr11, Cyp3a18,
Enpp3, Cisd3, Esam, Hdhd5, Sumo3, Hspe1, Rasa1, Fam98a, LOC120101643, Ddx42, Havcr1, Rbp1, Gadd45a, Mrpl27, Ap2m1, Fkbp11, Comt, Hspa5, Rsl1d1, Osbpl9, Pdia3, Dnajc24, Orm1, Ndufb7, Ndufb11,
Atp5po, Rpl21, Cxcl9, Pum3, Mast4, Rraga, Rpl32, Urah, Lrrfip2, Rnaset2, Ccnl1, Stk10, Dync1i2, Man2c1, Scp2, Utp3, Rack1, Trappc6a, Ube2r2, Nme2, Zfp36l1, Psmd2, C1qbp, Lsm5, Jagn1,
Pqbp1, Ang, Mtarc2, Creld2, Hspbp1, Gsta2, Tpt1, Selenoh, Itih3, Clu, Fam216a, Carhsp1, Trpm7, Prdx2, Psmg1, Psmb3, Lamtor1, Irak1, Sec11a, Tmem50a, Nop58, Tmed10, Pnrc1, Renbp, Dynll1,
Fam162a, Guk1, Polr1h, Erp29, Psmd6, Sult1a1, Clns1a, Galnt2, Itm2c, C4bpb, Uqcrh, Slc25a3, Gc, Psme1, Raly, Wfdc2, Rab11a, Bax, Atg12, Ndufa5, Tgm2, Mrpl28, LOC494529, Mmp14, Csgalnact2,
Tmem254, Cuta, Elovl1, Dennd6a, Grpel1, Macroh2a1, Ostf1, Mrpl18, Slc25a10, Parp16, Apoa1, Pole4, Abhd17c, Fam32a, Xylb, Cyp1a1, Shmt2, Fkbp1a, Gtf2b, Prkd2, Nme1, Rpl10, Cdv3l1, Ddx50, Asgr1,
Cd276, Sod2, C1s, Rpl29, Timcc, Emc3, Rnf128, Tmbim6, Atp6v1f, Rnls, Slc22a18, Psma6, Apoe, Eif4ebp1, Appbp2, C1h11orf98, Clk2, Polr2g, Swi5, Nqo1, Bckdhb, Xpo1, Gnpnat1, Sh3bgr, Nme3,
Snrnp27, Cd14, Cyp2c11, Rps10, Tmed9, Naxe, Psmc5, Unc50, Cisd1, Timm23, Creg1, Pdlim1
